Gene set: CB-31-UO16_1uM
Species: Homo sapiens
Database: Harmonizome dataset NIBR DRUG-seq U2OS MoA Box Gene Expression Profiles
Description: Dose=1uM, JTC-801 free base, OPRL1 gene inhibitor;OPRM1 gene inhibitor targeting OPRL1, OPRM1 (Novartis, 5311340)
Link: https://pubchem.ncbi.nlm.nih.gov/compound/5311340
Set type: drug perturbation
Association: gene-drug perturbation associations by differential expression of gene following drug perturbation
Measurement: gene expression by RNA-seq

Increased expression (154):
HORMAD2, GAPDH, VPS28, COX8A, RABAC1, KRT17, SNRPB, COX6B1, MVP, RPS15, HSPB1, TIMM17B, ATOX1, MPG, RPL18, GSDMD, TMEM109, NDUFA3, RPL37A, HSD17B10, ROMO1, RPS27, RPLP1, NDUFA9, RPL18A,
SSNA1, PTOV1, EIF5AL1, S100A2, MYL2, NDUFB10, SCAND1, PHPT1, YDJC, UBB, ERGIC3, GALE, DDAH2, CCT7, RPL28, YIF1A, TMEM9, NDUFA13, TUFM, TMEM151B, C19orf33, RPL38, MAGED2, MICOS13, BAX,
FKBP2, ASL, TRAP1, LMNA, RPLP2, TSPO, HMGA1, NAT14, TIMP1, NOC4L, PSMC3, SSR4, CCNI, CST3, RPS3, FAAP20, HIGD2A, MT1E, GALK1, BCL7C, NAA10, COMMD4, PDZD2, GUK1, S100A6,
LSR, GSN, PAFAH1B3, ASPSCR1, NDUFC2, RPS5, RPS28, MZT2B, POLR2E, MIB2, CCND3, TECR, BLVRB, DYNLRB1, GPS1, AP2S1, SLC3A2, ARL2, PNKP, S100A9, RPS19, A1BG, MYDGF, RPS29, SH3D19,
CARHSP1, MAP2K2, TOMM40, PYCR1, RAD9A, ANXA6, CENPM, YIF1B, NDUFB7, TPM2, NHP2, MTLN, CISD3, NDUFA11, FIS1, TRIM47, NUDT1, LINC02762, COX5B, BLOC1S1, ASAH1, UQCC3, TMED1, GAMT, PLD6,
TNNI3, PRDX5, DOK7, FAM50A, SHISA5, HSPBP1, MOGS, RRP7A, FADS2, NAA38, MVD, FBXW5, MFSD2B, MYL4, RPL37, PDLIM4, RPL35A, CORO1B, FES, ZNHIT1, SCAMP3, TMEM238, APEH, CPSF1, KEAP1,
RMND5B, RHOF, KCNQ1, UBXN1

Decreased expression (107):
TPT1, DUT, PCLAF, MTHFD2, RHEB, RAN, PGK1, MAGEA4, CDKN3, EIF1, NDN, TCEA1, RRM2, SRSF3, PSPC1, MAGED1, SRSF2, RPL5, ADNP2, RAP1A, YBX1, PTCD3, LDHB, RPL23, MAGEA3,
KTN1, RNASE7, CANX, SRSF9, EIF4G2, EEF1A1, PRDX3, PPA1, RPL9, MPLKIP, NPM1, CUL2, EPB41L1, MAGEA12, TPM1, MORF4L1, CIAO2A, EID1, CHCHD1, CNBP, CYCS, MPHOSPH9, LUC7L3, RNF7, NHSL2,
RXYLT1, ERH, GLRX5, CCT6A, UBE2E3, HDGFL3, SGPL1, BOLA3, MFAP1, RBSN, PIK3R3, TMPO, NUAK1, ITGB1BP1, MEMO1, PTPN3, EPDR1, DDX5, VIM, ANP32A, FSTL1, PRPF38B, MIMS1, CCN3, TTF2,
CSTF3, TXNDC5, AHCY, RPS8, COTL1, TUBB6, PFN2, NPR2, SLC12A6, RAI1, SRSF7, CNIH1, BMP5, IDI1, RAB5IF, HACD3, MCM3, LYPLA1, CAV1, OSTC, GFM1, TLE1, YWHAQ, PTP4A2, TAF9,
TRRAP, CDR2, RPL6, HMGN3, ZMPSTE24, THOC2, MKKS
